Set: Sodium Salicylate_HEC-1-A
Species: Homo sapiens
Database: Harmonizome dataset Tahoe Therapeutics Tahoe 100M Perturbation Atlas
Description: Sodium Salicylate perturbation in HEC-1-A cell line (Tahoe Therapeutics)
Set type: drug perturbation
Association: gene-drug perturbation associations by differential expression of gene following drug perturbation
Measurement: gene expression by RNA-seq

Increased expression (100):
- FTH1 (ferritin heavy chain 1)
- FLNA (filamin A)
- EEF2 (eukaryotic translation elongation factor 2)
- PSD3 (pleckstrin and Sec7 domain containing 3)
- LAMA4 (laminin subunit alpha 4)
- GNPDA1 (glucosamine-6-phosphate deaminase 1)
- PCSK5 (proprotein convertase subtilisin/kexin type 5)
- RAD51B (RAD51 paralog B)
- GPRC5A (G protein-coupled receptor class C group 5 member A)
- ITPR3 (inositol 1,4,5-trisphosphate receptor type 3)
- NDRG1 (N-myc downstream regulated 1)
- INTS6 (integrator complex subunit 6)
- AGAP1 (ArfGAP with GTPase domain, ankyrin repeat and PH domain 1)
- ANKRD11 (ankyrin repeat domain 11)
- ANXA1 (annexin A1)
- PPP1R15A (protein phosphatase 1 regulatory subunit 15A)
- FNDC3B (fibronectin type III domain containing 3B)
- GBE1 (1,4-alpha-glucan branching enzyme 1)
- FOSB (FosB proto-oncogene, AP-1 transcription factor subunit)
- RUNX1 (RUNX family transcription factor 1)
- CYSTM1 (cysteine rich transmembrane module containing 1)
- HMGA2 (high mobility group AT-hook 2)
- MYO1E (myosin IE)
- CREB5 (cAMP responsive element binding protein 5)
- ABTB2 (ankyrin repeat and BTB domain containing 2)
- VMP1 (vacuole membrane protein 1)
- ZFP36L1 (ZFP36 like 1 zinc finger CCCH-type)
- CD55 (CD55 molecule (Cromer blood group))
- RPS4X (ribosomal protein S4 X-linked)
- ZSWIM6 (zinc finger SWIM-type containing 6)
- CMIP (c-Maf inducing protein)
- SGMS2 (sphingomyelin synthase 2)
- CCDC138 (coiled-coil domain containing 138)
- OSBPL10 (oxysterol binding protein like 10)
- SHB (SH2 domain containing adaptor protein B)
- CEMIP2 (cell migration inducing hyaluronidase 2)
- IMMP2L (inner mitochondrial membrane peptidase subunit 2)
- KRT86 (keratin 86)
- GOLGB1 (golgin B1)
- SPATA13 (spermatogenesis associated 13)
- IARS1 (isoleucyl-tRNA synthetase 1)
- WWOX (WW domain containing oxidoreductase)
- FLNB (filamin B)
- MBNL2 (muscleblind like splicing regulator 2)
- LRRC23 (leucine rich repeat containing 23)
- STC2 (stanniocalcin 2)
- MAML2 (mastermind like transcriptional coactivator 2)
- LRRFIP1 (LRR binding FLII interacting protein 1)
- TANC2 (tetratricopeptide repeat, ankyrin repeat and coiled-coil containing 2)
- DHFR (dihydrofolate reductase)
- ARIH1 (ariadne RBR E3 ubiquitin protein ligase 1)
- EMP1 (epithelial membrane protein 1)
- EZR (ezrin)
- KRT18 (keratin 18)
- EGR1 (early growth response 1)
- TBC1D8 (TBC1 domain family member 8)
- EXT1 (exostosin glycosyltransferase 1)
- NABP1 (nucleic acid binding protein 1)
- SEC31A (SEC31 homolog A, COPII component)
- N4BP2L2 (NEDD4 binding protein 2 like 2)
- AGRN (agrin)
- CFAP44 (cilia and flagella associated protein 44)
- CHST15 (carbohydrate sulfotransferase 15)
- SHANK2 (SH3 and multiple ankyrin repeat domains 2)
- FAM120A (family with sequence similarity 120 member A)
- HMGA1 (high mobility group AT-hook 1)
- SHISA5 (shisa family member 5)
- TIMP2 (TIMP metallopeptidase inhibitor 2)
- ADAM32 (ADAM metallopeptidase domain 32)
- SLC38A2 (solute carrier family 38 member 2)
- WWTR1 (WW domain containing transcription regulator 1)
- STAC (SH3 and cysteine rich domain)
- PSEN1 (presenilin 1)
- SLC2A1 (solute carrier family 2 member 1)
- EGFR (epidermal growth factor receptor)
- FOS (Fos proto-oncogene, AP-1 transcription factor subunit)
- FHIT (fragile histidine triad diadenosine triphosphatase)
- DNAJB1 (DnaJ heat shock protein family (Hsp40) member B1)
- LRBA (LPS responsive beige-like anchor protein)
- FRAS1 (Fraser extracellular matrix complex subunit 1)
- CD44 (CD44 molecule (IN blood group))
- ZRANB3 (zinc finger RANBP2-type containing 3)
- BIRC3 (baculoviral IAP repeat containing 3)
- BBS9 (Bardet-Biedl syndrome 9)
- ATXN1 (ataxin 1)
- SEMA4A (semaphorin 4A)
- UBASH3B (ubiquitin associated and SH3 domain containing B)
- AFF1 (ALF transcription elongation factor 1)
- CLDN4 (claudin 4)
- INPP4B (inositol polyphosphate-4-phosphatase type II B)
- ANK2 (ankyrin 2)
- HERPUD1 (homocysteine inducible ER protein with ubiquitin like domain 1)
- ENO2 (enolase 2)
- RERE (arginine-glutamic acid dipeptide repeats)
- HM13 (histocompatibility minor 13)
- UBAP2 (ubiquitin associated protein 2)
- PTPRD (protein tyrosine phosphatase receptor type D)
- NCEH1 (neutral cholesterol ester hydrolase 1)
- SLC7A11 (solute carrier family 7 member 11)
- HKDC1 (hexokinase domain containing 1)

Decreased expression (100):
- DCBLD2 (discoidin, CUB and LCCL domain containing 2)
- MKI67 (marker of proliferation Ki-67)
- MYH9 (myosin heavy chain 9)
- B2M (beta-2-microglobulin)
- APP (amyloid beta precursor protein)
- ACTG1 (actin gamma 1)
- HSP90B1 (heat shock protein 90 beta family member 1)
- MATR3 (matrin 3)
- PTMA (prothymosin alpha)
- GOLGA4 (golgin A4)
- TOP2A (DNA topoisomerase II alpha)
- NPM1 (nucleophosmin 1)
- TMSB4X (thymosin beta 4 X-linked)
- HNRNPA2B1 (heterogeneous nuclear ribonucleoprotein A2/B1)
- GAPDH (glyceraldehyde-3-phosphate dehydrogenase)
- ENO1 (enolase 1)
- NPEPPS (aminopeptidase puromycin sensitive)
- ANLN (anillin, actin binding protein)
- RPL32 (ribosomal protein L32)
- RPS6 (ribosomal protein S6)
- OGA (O-GlcNAcase)
- ZNF292 (zinc finger protein 292)
- TOP2B (DNA topoisomerase II beta)
- RBM39 (RNA binding motif protein 39)
- FTL (ferritin light chain)
- NUCKS1 (nuclear casein kinase and cyclin dependent kinase substrate 1)
- HNRNPU (heterogeneous nuclear ribonucleoprotein U)
- FXR1 (FMR1 autosomal homolog 1)
- SEPTIN7 (septin 7)
- EEF1A1 (eukaryotic translation elongation factor 1 alpha 1)
- KDM3A (lysine demethylase 3A)
- MAP4 (microtubule associated protein 4)
- RPS19 (ribosomal protein S19)
- ANKRD10 (ankyrin repeat domain 10)
- H1-0 (H1.0 linker histone)
- ERO1A (endoplasmic reticulum oxidoreductase 1 alpha)
- RPL19 (ribosomal protein L19)
- ACTR3 (actin related protein 3)
- TBL1XR1 (TBL1X/Y related 1)
- NRIP1 (nuclear receptor interacting protein 1)
- XPO1 (exportin 1)
- PGK1 (phosphoglycerate kinase 1)
- DSG2 (desmoglein 2)
- NIPBL (NIPBL cohesin loading factor)
- RPS12 (ribosomal protein S12)
- AHNAK (AHNAK nucleoprotein)
- G3BP1 (G3BP stress granule assembly factor 1)
- APOL1 (apolipoprotein L1)
- NCOR1 (nuclear receptor corepressor 1)
- CBX3 (chromobox 3)
- KIF5B (kinesin family member 5B)
- LUC7L3 (LUC7 like 3 pre-mRNA splicing factor)
- TPT1 (tumor protein, translationally-controlled 1)
- KRT7 (keratin 7)
- UBQLN1 (ubiquilin 1)
- CLTC (clathrin heavy chain)
- USP9X (ubiquitin specific peptidase 9 X-linked)
- NCKAP1 (NCK associated protein 1)
- RPL12 (ribosomal protein L12)
- ERRFI1 (ERBB receptor feedback inhibitor 1)
- CLINT1 (clathrin interactor 1)
- KMT2E (lysine methyltransferase 2E (inactive))
- EIF4G2 (eukaryotic translation initiation factor 4 gamma 2)
- CANX (calnexin)
- RPL26 (ribosomal protein L26)
- MACF1 (microtubule actin crosslinking factor 1)
- SNX9 (sorting nexin 9)
- MT2A (metallothionein 2A)
- RPL35A (ribosomal protein L35a)
- SET (SET nuclear proto-oncogene)
- RLF (RLF zinc finger)
- RPL34 (ribosomal protein L34)
- MAP3K2 (mitogen-activated protein kinase kinase kinase 2)
- SETD2 (SET domain containing 2, histone lysine methyltransferase)
- SMC4 (structural maintenance of chromosomes 4)
- RPLP2 (ribosomal protein lateral stalk subunit P2)
- PRRC2C (proline rich coiled-coil 2C)
- RPL14 (ribosomal protein L14)
- VEZT (vezatin, adherens junctions transmembrane protein)
- SCAF11 (SR-related CTD associated factor 11)
- TXNRD1 (thioredoxin reductase 1)
- DDX17 (DEAD-box helicase 17)
- PDIA3 (protein disulfide isomerase family A member 3)
- RPL28 (ribosomal protein L28)
- RPS5 (ribosomal protein S5)
- PUM2 (pumilio RNA binding family member 2)
- AP2B1 (adaptor related protein complex 2 subunit beta 1)
- SMARCC1 (SWI/SNF related BAF chromatin remodeling complex subunit C1)
- UGCG (UDP-glucose ceramide glucosyltransferase)
- SETD5 (SET domain containing 5)
- PPP2CA (protein phosphatase 2 catalytic subunit alpha)
- LDHA (lactate dehydrogenase A)
- PHIP (PHIP subunit of CUL4-Ring ligase complex)
- RPLP1 (ribosomal protein lateral stalk subunit P1)
- AFDN (afadin, adherens junction formation factor)
- PDS5B (PDS5 cohesin associated factor B)
- UBE2D2 (ubiquitin conjugating enzyme E2 D2)
- HMGB2 (high mobility group box 2)
- GMPS (guanosine monophosphate synthase)
- CAMTA1 (calmodulin binding transcription activator 1)
